# 4mu8C

Organism: Homo sapiens
Source: Enrichr library Proteomics Drug Atlas 2023
Set type: proteins whose abundance changes after treatment with a compound
Resource: https://www.nature.com/articles/s41587-022-01539-0

Up-regulated or higher (147):
- ABLIM2 (actin binding LIM protein family member 2)
- ABTB1 (ankyrin repeat and BTB domain containing 1)
- ADCY9 (adenylate cyclase 9)
- ADGRF1 (adhesion G protein-coupled receptor F1)
- AKAP12 (A-kinase anchoring protein 12)
- ALDH1A3 (aldehyde dehydrogenase 1 family member A3)
- ALG10B (ALG10 alpha-1,2-glucosyltransferase B)
- ALMS1 (ALMS1 centrosome and basal body associated protein)
- AMD1 (adenosylmethionine decarboxylase 1)
- ANTXR1 (ANTXR cell adhesion molecule 1)
- APBB1 (amyloid beta precursor protein binding family B member 1)
- ARHGEF35 (Rho guanine nucleotide exchange factor 35)
- ATXN2 (ataxin 2)
- ATXN7L3B (ataxin 7 like 3B)
- B2M (beta-2-microglobulin)
- BAHD1 (bromo adjacent homology domain containing 1)
- BAP1 (BRCA1 associated deubiquitinase 1)
- BCAM (basal cell adhesion molecule (Lutheran blood group))
- BLOC1S4 (biogenesis of lysosomal organelles complex 1 subunit 4)
- BTBD2 (BTB domain containing 2)
- CAPN15 (calpain 15)
- CCDC77 (coiled-coil domain containing 77)
- CDK6 (cyclin dependent kinase 6)
- CEBPA (CCAAT enhancer binding protein alpha)
- CECR2 (CECR2 histone acetyl-lysine reader)
- CETN3 (centrin 3)
- CGNL1 (cingulin like 1)
- CHN1 (chimerin 1)
- COA5 (cytochrome c oxidase assembly factor 5)
- CST6 (cystatin E/M)
- CTNND2 (catenin delta 2)
- CYP1A1 (cytochrome P450 family 1 subfamily A member 1)
- DCLRE1B (DNA cross-link repair 1B)
- DCLRE1C (DNA cross-link repair 1C)
- DCUN1D4 (defective in cullin neddylation 1 domain containing 4)
- DERPC (DERPC proline and glycine rich nuclear protein)
- DNAL4 (dynein axonemal light chain 4)
- DTX3L (deltex E3 ubiquitin ligase 3L)
- DUS4L (dihydrouridine synthase 4 like)
- ELMO1 (engulfment and cell motility 1)
- EPB41L1 (erythrocyte membrane protein band 4.1 like 1)
- EPC1 (enhancer of polycomb 1)
- ESYT2 (extended synaptotagmin 2)
- FAM135B (family with sequence similarity 135 member B)
- FAM13A (family with sequence similarity 13 member A)
- FAM193A (family with sequence similarity 193 member A)
- FAM219B (family with sequence similarity 219 member B)
- FAM53B (family with sequence similarity 53 member B)
- FARP2 (FERM, ARH/RhoGEF and pleckstrin domain protein 2)
- FBXL16 (F-box and leucine rich repeat protein 16)
- FDXACB1 (ferredoxin-fold anticodon binding domain containing 1)
- FOXRED2 (FAD dependent oxidoreductase domain containing 2)
- FRRS1 (ferric chelate reductase 1)
- GDA (guanine deaminase)
- GNG5 (G protein subunit gamma 5)
- GPRC5C (G protein-coupled receptor class C group 5 member C)
- H1-4 (H1.4 linker histone, cluster member)
- H3C1 (H3 clustered histone 1)
- HECA (HECA ribonucleoprotein granule regulator)
- HEXIM2 (HEXIM P-TEFb complex subunit 2)
- HIPK1 (homeodomain interacting protein kinase 1)
- HMGB2 (high mobility group box 2)
- HMGCR (3-hydroxy-3-methylglutaryl-CoA reductase)
- IGF1R (insulin like growth factor 1 receptor)
- IL6ST (interleukin 6 cytokine family signal transducer)
- INVS (inversin)
- ITGA1 (integrin subunit alpha 1)
- ITGB5 (integrin subunit beta 5)
- ITGB8 (integrin subunit beta 8)
- JADE2 (jade family PHD finger 2)
- KCTD18 (potassium channel tetramerization domain containing 18)
- KIF21B (kinesin family member 21B)
- KLHL2 (kelch like family member 2)
- KLHL24 (kelch like family member 24)
- KSR2 (kinase suppressor of ras 2)
- LGALSL (galectin like)
- LRP11 (LDL receptor related protein 11)
- MCOLN3 (mucolipin TRP cation channel 3)
- MLLT6 (MLLT6, PHD finger containing)
- MLXIPL (MLX interacting protein like)
- MMACHC (metabolism of cobalamin associated C)
- MRC2 (mannose receptor C-type 2)
- MT1X (metallothionein 1X)
- MT2A (metallothionein 2A)
- MTFR2 (mitochondrial fission regulator 2)
- MTRES1 (mitochondrial transcription rescue factor 1)
- NDE1 (nudE neurodevelopment protein 1)
- NFE2L1 (NFE2 like bZIP transcription factor 1)
- NR1D1 (nuclear receptor subfamily 1 group D member 1)
- NRM (nurim)
- ODC1 (ornithine decarboxylase 1)
- OGG1 (8-oxoguanine DNA glycosylase)
- ONECUT2 (one cut homeobox 2)
- PAFAH1B2 (platelet activating factor acetylhydrolase 1b catalytic subunit 2)
- PCSK5 (proprotein convertase subtilisin/kexin type 5)
- PEX1 (peroxisomal biogenesis factor 1)
- PIP (prolactin induced protein)
- PLAAT3 (phospholipase A and acyltransferase 3)
- POC1A (POC1 centriolar protein A)
- PON3 (paraoxonase 3)
- PRKAA2 (protein kinase AMP-activated catalytic subunit alpha 2)
- PROSER2 (proline and serine rich 2)
- PRR3 (proline rich 3)
- PRR36 (proline rich 36)
- RASA4 (RAS p21 protein activator 4)
- RCAN3 (regulator of calcineurin 3)
- RFX7 (regulatory factor X7)
- RMI2 (RecQ mediated genome instability 2)
- RNF145 (ring finger protein 145)
- RNF17 (ring finger protein 17)
- RNF4 (ring finger protein 4)
- RPGR (retinitis pigmentosa GTPase regulator)
- RPL36A (ribosomal protein L36a)
- SASH1 (SAM and SH3 domain containing 1)
- SCAPER (S-phase cyclin A associated protein in the ER)
- SCNN1A (sodium channel epithelial 1 subunit alpha)
- SEC14L1 (SEC14 like lipid binding 1)
- SET (SET nuclear proto-oncogene)
- SLC1A4 (solute carrier family 1 member 4)
- SLC25A33 (solute carrier family 25 member 33)
- SLC25A39 (solute carrier family 25 member 39)
- SLC29A2 (solute carrier family 29 member 2)
- SLF2 (SMC5/6 complex localization factor 2)
- SMAD3 (SMAD family member 3)
- SNTA1 (syntrophin alpha 1)
- SNTB1 (syntrophin beta 1)
- SP100 (SP100 nuclear body protein)
- STC2 (stanniocalcin 2)
- STUB1 (STIP1 homology and U-box containing protein 1)
- TASP1 (taspase 1)
- TET2 (tet methylcytosine dioxygenase 2)
- THAP11 (THAP domain containing 11)
- TIMM8A (translocase of inner mitochondrial membrane 8A)
- TLCD4 (TLC domain containing 4)
- TNFRSF21 (TNF receptor superfamily member 21)
- TNXB (tenascin XB)
- TP73 (tumor protein p73)
- TPGS2 (tubulin polyglutamylase complex subunit 2)
- TRMT2B (tRNA methyltransferase 2B)
- USP27X (ubiquitin specific peptidase 27 X-linked)
- WWC2 (WW and C2 domain containing 2)
- WWOX (WW domain containing oxidoreductase)
- ZC3H14 (zinc finger CCCH-type containing 14)
- ZFP62 (ZFP62 zinc finger protein)
- ZFYVE28 (zinc finger FYVE-type containing 28)
- ZNF580 (zinc finger protein 580)
- ZNF799 (zinc finger protein 799)

Down-regulated or lower (147):
AASS, ABCD1, ABCD4, ABITRAM, ACSL6, ACVR1B, AHR, ANGPTL4, ARL4A, ARL5B, ARMCX3, ASPHD2, ATMIN, AZGP1, BBS9, BOK, BRD9, C5, CAPZB, CCDC158, CCDC57, CCN2, CCT6B, CD63, CD82,
CDKN1A, CDKN1B, CDPF1, CERK, CIB1, CLASP1, CLCN6, CLK4, CLN3, CNTN1, CORO2B, CPEB2, CREB3L2, CRYBG2, CTSL, CYBRD1, DCTN5, DDIT4, DISP1, DNAH8, DNAJB9, DOHH, DPP4, EIF2AK3, ENTPD4,
ERC2, ERICH5, ERO1B, ETS1, F10, F2, F5, FAM171B, FAM53C, FBXO46, FBXW7, FHIT, FTL, FUNDC1, GGT7, GPR180, GRAMD2B, HBA1, HKDC1, HRH1, HYKK, HYOU1, INHBA, LIME1, LRP6,
MDM2, MICA, MKX, MYDGF, MYL3, NCAM1, OASL, PER2, PHLDA3, PIWIL2, PKLR, PLAUR, PLEK, PPARD, PPIB, PTK2B, RAB40C, RASSF2, RNASE4, RPGR, RPGRIP1L, SAMTOR, SAT2, SCN11A, SEC11C,
SEC24D, SELENOW, SEMA3C, SESN2, SGSH, SH2B3, SH3RF2, SHFL, SIDT2, SLC31A1, SLC4A11, SLC6A17, SMOX, SNAP91, SNCA, SNX29, SPPL2A, SQSTM1, TAF9B, TDG, TGFBR3, THAP9, THBS2, TIMP3, TMEM263,
TMEM38B, TMEM39A, TNFAIP1, TNFRSF10D, TNFSF9, TP53, TPK1, TRAM1, TRHDE, UBE2W, UBIAD1, UNC5B, WASHC2C, WSB1, XBP1, YIF1B, ZBTB17, ZFP36, ZFP36L2, ZNF440, ZNF445, ZNF669
